CRCGN017_MCF10A.WT.HP_24H:A18
Homo sapiens, Harmonizome dataset Carcinogenome Chemical Perturbation Carcinogenicity Signatures

galangin 11.11 um perturbation at 24 h in MCF10A.WT.HP (Carcinogenome)

Set type: small molecule perturbation
Association: gene-small molecule perturbation associations by differential expression of gene following small molecule perturbation
Measurement: gene expression by L1000 assay

Increased expression (108):
- AURKB (aurora kinase B)
- PAF1 (PAF1 component of Paf1/RNA polymerase II complex)
- WASHC5 (WASH complex subunit 5)
- WASF3 (WASP family member 3)
- ISOC1 (isochorismatase domain containing 1)
- CHAC1 (ChaC glutathione specific gamma-glutamylcyclotransferase 1)
- PROS1 (protein S)
- ID2 (inhibitor of DNA binding 2)
- PWP2 (PWP2 small subunit processome component)
- PFKL (phosphofructokinase, liver type)
- ETS1 (ETS proto-oncogene 1, transcription factor)
- DFFA (DNA fragmentation factor subunit alpha)
- TGFB3 (transforming growth factor beta 3)
- MMP2 (matrix metallopeptidase 2)
- PRKX (protein kinase cAMP-dependent X-linked catalytic subunit)
- MYL9 (myosin light chain 9)
- SLC12A7 (solute carrier family 12 member 7)
- ALAS1 (5'-aminolevulinate synthase 1)
- CADM1 (cell adhesion molecule 1)
- SLC2A6 (solute carrier family 2 member 6)
- ZNF232 (zinc finger protein 232)
- ZBTB35 (zinc finger and BTB domain containing 35)
- KDM5A (lysine demethylase 5A)
- ACAA1 (acetyl-CoA acyltransferase 1)
- SNX7 (sorting nexin 7)
- CERK (ceramide kinase)
- ZC2HC1A (zinc finger C2HC-type containing 1A)
- ZNF589 (zinc finger protein 589)
- BUB1B (BUB1 mitotic checkpoint serine/threonine kinase B)
- CSRNP3 (cysteine and serine rich nuclear protein 3)
- DYNC2H1 (dynein cytoplasmic 2 heavy chain 1)
- LOC102724560 (cystathionine beta-synthase like)
- ICE1 (interactor of little elongation complex ELL subunit 1)
- MED22 (mediator complex subunit 22)
- IGFBP3 (insulin like growth factor binding protein 3)
- CRYBG3 (crystallin beta-gamma domain containing 3)
- GRPR (gastrin releasing peptide receptor)
- TRIB1 (tribbles pseudokinase 1)
- SMCO4 (single-pass membrane protein with coiled-coil domains 4)
- TENT4A (terminal nucleotidyltransferase 4A)
- NFKBIE (NFKB inhibitor epsilon)
- UPP1 (uridine phosphorylase 1)
- PLVAP (plasmalemma vesicle associated protein)
- EML1 (EMAP like 1)
- CREB1 (cAMP responsive element binding protein 1)
- GSTM2 (glutathione S-transferase mu 2)
- GCH1 (GTP cyclohydrolase 1)
- PMM2 (phosphomannomutase 2)
- TRIB3 (tribbles pseudokinase 3)
- DSCC1 (DNA replication and sister chromatid cohesion 1)
- CHEK1 (checkpoint kinase 1)
- DDR2 (discoidin domain receptor tyrosine kinase 2)
- JRKL (JRK like)
- PRR16 (proline rich 16)
- C5 (complement C5)
- CPE (carboxypeptidase E)
- DDAH1 (dimethylarginine dimethylaminohydrolase 1)
- KRT76 (keratin 76)
- LGR4 (leucine rich repeat containing G protein-coupled receptor 4)
- GRK5 (G protein-coupled receptor kinase 5)
- CAMK1 (calcium/calmodulin dependent protein kinase I)
- RSU1 (Ras suppressor protein 1)
- HMGA2 (high mobility group AT-hook 2)
- ANKRD49 (ankyrin repeat domain 49)
- KCNJ2 (potassium inwardly rectifying channel subfamily J member 2)
- NOL11 (nucleolar protein 11)
- KCTD11 (potassium channel tetramerization domain containing 11)
- SST (somatostatin)
- CLIP2 (CAP-Gly domain containing linker protein 2)
- HSF4 (heat shock transcription factor 4)
- CNMD (chondromodulin)
- PTPN1 (protein tyrosine phosphatase non-receptor type 1)
- DRG2 (developmentally regulated GTP binding protein 2)
- EPB41L3 (erythrocyte membrane protein band 4.1 like 3)
- MED17 (mediator complex subunit 17)
- DROSHA (drosha ribonuclease III)
- SCGN (secretagogin, EF-hand calcium binding protein)
- TIMCC (TIM double twin CX3C motif chaperone)
- DPP4 (dipeptidyl peptidase 4)
- PDE7B (phosphodiesterase 7B)
- RCBTB1 (RCC1 and BTB domain containing protein 1)
- CEP170B (centrosomal protein 170B)
- SH3TC1 (SH3 domain and tetratricopeptide repeats 1)
- TIMP2 (TIMP metallopeptidase inhibitor 2)
- DRP2 (dystrophin related protein 2)
- CYRIA (CYFIP related Rac1 interactor A)
- TCEA2 (transcription elongation factor A2)
- SARS2 (seryl-tRNA synthetase 2, mitochondrial)
- JMJD4 (jumonji domain containing 4)
- PRDM14 (PR/SET domain 14)
- PMAIP1 (phorbol-12-myristate-13-acetate-induced protein 1)
- MFNG (MFNG O-fucosylpeptide 3-beta-N-acetylglucosaminyltransferase)
- IL22RA1 (interleukin 22 receptor subunit alpha 1)
- ARHGAP9 (Rho GTPase activating protein 9)
- HIF1A (hypoxia inducible factor 1 subunit alpha)
- ENTREP1 (endosomal transmembrane epsin interactor 1)
- SIX6 (SIX homeobox 6)
- ZNF559-ZNF177 (ZNF559-ZNF177 readthrough)
- LRP2 (LDL receptor related protein 2)
- CAPN10 (calpain 10)
- PSKH1 (protein serine kinase H1)
- NECTIN3 (nectin cell adhesion molecule 3)
- PPP1R17 (protein phosphatase 1 regulatory subunit 17)
- USP21 (ubiquitin specific peptidase 21)
- BYSL (bystin like)
- DICER1 (dicer 1, ribonuclease III)
- SCG2 (secretogranin II)
- BCAT1 (branched chain amino acid transaminase 1)

Decreased expression (85):
- TUBB6 (tubulin beta 6 class V)
- TNIP1 (TNFAIP3 interacting protein 1)
- BASP1 (brain abundant membrane attached signal protein 1)
- CD81 (CD81 molecule)
- MSMO1 (methylsterol monooxygenase 1)
- ARID4B (AT-rich interaction domain 4B)
- TLE1 (TLE family member 1, transcriptional corepressor)
- LRPAP1 (LDL receptor related protein associated protein 1)
- SCYL3 (SCY1 like pseudokinase 3)
- TM9SF2 (transmembrane 9 superfamily member 2)
- CEBPA (CCAAT enhancer binding protein alpha)
- ILK (integrin linked kinase)
- ITGB6 (integrin subunit beta 6)
- GPBP1L1 (GC-rich promoter binding protein 1 like 1)
- DCAF6 (DDB1 and CUL4 associated factor 6)
- KAT7 (lysine acetyltransferase 7)
- AQP3 (aquaporin 3 (Gill blood group))
- REPS2 (RALBP1 associated Eps domain containing 2)
- MRFAP1L1 (Morf4 family associated protein 1 like 1)
- TKT (transketolase)
- DDIT4 (DNA damage inducible transcript 4)
- STMN1 (stathmin 1)
- CSK (C-terminal Src kinase)
- SH3D19 (SH3 domain containing 19)
- TMEM9B (TMEM9 domain family member B)
- SDHB (succinate dehydrogenase complex iron sulfur subunit B)
- ARPC1B (actin related protein 2/3 complex subunit 1B)
- SLC44A4 (solute carrier family 44 member 4)
- BAG1 (BAG cochaperone 1)
- DSG2 (desmoglein 2)
- TM9SF3 (transmembrane 9 superfamily member 3)
- EMC3 (ER membrane protein complex subunit 3)
- RETREG3 (reticulophagy regulator family member 3)
- IGFBP7 (insulin like growth factor binding protein 7)
- UFM1 (ubiquitin fold modifier 1)
- ATP12A (ATPase H+/K+ transporting non-gastric alpha2 subunit)
- YTHDF2 (YTH N6-methyladenosine RNA binding protein F2)
- NBR1 (NBR1 autophagy cargo receptor)
- OSBPL9 (oxysterol binding protein like 9)
- LRP10 (LDL receptor related protein 10)
- HEXIM1 (HEXIM P-TEFb complex subunit 1)
- FAM53C (family with sequence similarity 53 member C)
- TOR1AIP2 (torsin 1A interacting protein 2)
- CSTA (cystatin A)
- MED24 (mediator complex subunit 24)
- TMUB2 (transmembrane and ubiquitin like domain containing 2)
- SSR3 (signal sequence receptor subunit 3)
- MARF1 (meiosis regulator and mRNA stability factor 1)
- ALOX15 (arachidonate 15-lipoxygenase)
- RNF11 (ring finger protein 11)
- GDF15 (growth differentiation factor 15)
- RNFT1-DT (RNFT1 divergent transcript)
- MRPL49 (mitochondrial ribosomal protein L49)
- BUD31 (BUD31 spliceosome associated protein)
- SF3B2 (splicing factor 3b subunit 2)
- ADI1 (acireductone dioxygenase 1)
- JMJD7 (jumonji domain containing 7)
- NFKBIA (NFKB inhibitor alpha)
- DHRS7B (dehydrogenase/reductase 7B)
- XPNPEP1 (X-prolyl aminopeptidase 1)
- RAB13 (RAB13, member RAS oncogene family)
- RAB1B (RAB1B, member RAS oncogene family)
- RNMT (RNA guanine-7 methyltransferase)
- ATOX1 (antioxidant 1 copper chaperone)
- GADD45B (growth arrest and DNA damage inducible beta)
- PDCD4 (programmed cell death 4)
- PAFAH1B2 (platelet activating factor acetylhydrolase 1b catalytic subunit 2)
- SGK1 (serum/glucocorticoid regulated kinase 1)
- TOMM20 (translocase of outer mitochondrial membrane 20)
- MGST3 (microsomal glutathione S-transferase 3)
- NDUFB11 (NADH:ubiquinone oxidoreductase subunit B11)
- GFUS (GDP-L-fucose synthase)
- EFNA3 (ephrin A3)
- SLC50A1 (solute carrier family 50 member 1)
- RPN1 (ribophorin I)
- SCD (stearoyl-CoA desaturase)
- MAN2B2 (mannosidase alpha class 2B member 2)
- PHF2 (PHD finger protein 2)
- TMEM59 (transmembrane protein 59)
- MUC4 (mucin 4, cell surface associated)
- PPP1R2 (protein phosphatase 1 regulatory inhibitor subunit 2)
- LDHD (lactate dehydrogenase D)
- DTD1 (D-aminoacyl-tRNA deacylase 1)
- UBE2C (ubiquitin conjugating enzyme E2 C)
- FBRS (fibrosin)
